Sod2 KO mouse GSE8726 sample 1546
Mus musculus, Enrichr library Gene Perturbations from GEO

Study: GSE8726
Set type: genes differentially expressed after knockdown, knockout, mutation or overexpression of the named gene
Resource: http://www.ncbi.nlm.nih.gov/geo/

Up-regulated or higher (244):
2310029O18Rik, 2310035P21Rik, 2500002B13Rik, 3110040M04Rik, 4833412E19Rik, 4933411D12Rik, 5830469G19Rik, 8030497I03Rik, 9330161A08RIK, 9530029O12Rik, A030003K21Rik, A130001G05Rik, A130010C12Rik, A130086G11Rik, A430102J17Rik, A930036K24Rik, Abcb10, Adrb2, Agfg1, AI314760, AI450353, Amfr, Ank1, Anxa7, Apol11b,
Apol8, Apold1, Asns, Atf5, Atosb, Atp2b4, AU014973, B230213L16Rik, B430007K19RIK, Bach1, BB166591, Bbc3, BC026600, BC052688, Bmp2k, Bpgm, Bsdc1, C1qa, C1qb, C1qc, C76876, Calr, Cbfa2t3, Ccdc71l, Ccng2,
Ccnl2, Ccrl2, Cd5l, Cdk5rap1, Cdk8, Cdr2, Cebpg, Chac1, Chkb, Cish, Clcn2, Clcn3, Clec4a3, Clk1, Clk3, Clk4, Cpeb3, Cpeb4, Creg1, Cyb5r1, D10Ertd709e, D130023J23RIK, D15Ertd30e, D15Wsu126e, D19Ertd409e,
D230019N24Rik, D230040A04Rik, D4Ertd76e, D5Ertd255e, D8Ertd51e, Ddit3, Ddit4, Dennd4a, Dnaja4, Dsn1, Dusp8, Dync1li2, Dyrk3, E030016H06Rik, E4f1, Eci1, Eif1, Eif2ak1, Eif3c, Eif4ebp1, Eif5, Epb41, Epb42, Erdr1x, Fabp5,
Fam13b, Fbxl3, Fbxo34, Fcgr4, Fcho2, Fgfrl1, Fhdc1, Frmd4a, Gadd45a, Garre1, Gars1, Gch1, Gcnt1, Gdf15, Ghitm, Glul, GM20034, GM3601, Gm4432, Gm9895, Gpbp1, Grina, Gtpbp2, Gypa, H3f3a,
Hax1, Hectd4, Herpud1, Hipk1, Hmbs, Hspa1a, Hspa1b, Htatip2, Ier3, Ifrd2, Ints6l, Irs2, Itgax, Kctd9, Kdm7a, Kel, Khnyn, Klhl25, LOC100505027, LOC75771, Lockd, Lpin2, Lrrc8b, Mad2l1bp, Mafg,
Mageb16, Malat1, Map4k5, Marchf3, Med12, Mki67, Mkrn1, Mtfr1, Mthfd2, Mtmr3, Mxd1, Mxi1, Nacad, Nars1, Ncoa4-ps, Neat1, Noct, Nudt4, Nupr1, Oaz1-ps, Otub2, Oxt, Pabpc4, Pak4, Paqr9,
Pck2, Pdzk1ip1, Per1, Pim1, Pim2, Pip4k2a, Pkn2, Pld3, Plek2, Ppm1d, Ppp1r15a, Ppp2r5b, Prokr1, Ramac, Ranbp10, Rbm38, Reep6, Resf1, Rgs1, Rsrp1, Sars1, Serinc1, Serinc3, Sertad1, Sertad3,
Shmt2, Slc1a5, Slc30a1, Slc38a2, Slc3a2, Slc66a3, Slc6a9, Slc7a5, Snx15, Spata13, Spire2, Sqstm1, Srp72, Stk40, Syt14, Tal1, Tars1, Tbx6, Tcp11l2, Tent5c, Tes3-ps, Tfrc, Timm10, Tmem131l, Tmod1,
Tmt1a3, Tnfrsf21, Top1, Trib3, Trim15, Trim59, Tsc22d2, Tspo2, Ubap1, Ubb-ps, Ube2c, Ube2o, Usp32, Wdr26, Wdr45, Wfdc17, Wnk1, Ypel3, Zbed4

Down-regulated or lower (355):
1110038B12Rik, 1110059G10Rik, 1200015M12Rik, 2700079J08Rik, 3930401B19Rik, 9230114K14Rik, A130040M12Rik, A730089K16Rik, Aaas, Abracl, Acat1, Ache, Acot13, Acsl5, Adgrg3, Prg3, Aldh1a7, Alox15, Anxa11, Anxa3, Arhgap45, Arhgdib, Arrb2, Atp5po, Bach2,
BC021614, Bcap29, Blnk, Bloc1s5, Bnip1, Btla, C1qbp, C1qtnf12, C3, Ca1, Camp, Cbx6, Ccdc71, Ccl6, Cd177, Cd19, Cd37, Cd74, Cd79a, Cd79b, Cd81, Cdk4, Cdpf1, Cela1, Cenpv,
Cetn2, Cetn3, Cfdp1, Chd1l, Chsy1, Clec7a, Cntln, Copb1, Coq7, Csgalnact2, Cstf2t, Ctdsp1, Cyb5r4, Cyfip2, Dad1, Ddx1, Dguok, Dipk1a, Dap3, Dnajc7, Dpy30, Drap1, Dtwd1, Dtymk, Dusp6,
Ear1, Ear12, Ear3, Ech1, Eci2, Eef1e1, Ehd4, Ei24, Eid1, Eif1b, Eif2b3, Emp3, Epx, Ethe1, Evi2b, Fam98b, Fbl, Fbxw5, Fcmr, Fcnb, Fh1, Fkbp3, Fmc1, Fnta, Gatm,
Gga2, Gipc1, Gm16867, Gm17748, Gm3579, Gm8615, Gpsm3, Gsn, Gstt1, Gstt2, H2-Aa, H2-Q7, H2bc13, H2bc27, H2bc4, Hacd1, Hacd4, Haus1, Hibadh, Hint2, Hmgn1, Hnrnpa0, Hsdl1, Hspb6, Hspe1,
Ifi27, Ifi47, Ifih1, Ifit1, Ifitm2, Ifitm6, Ift140, Imp3, Igkv6-20, Igkv6-23, Igkv8-30, Iglc2, Iglc3, Il1b, Irag2, Irf2, Irf7, Irf8, Isg20l2, Jchain, Jpt2, Jtb, Kctd10, Kctd12, Kdg4,
Kdm2b, Klf2, Krcc1, Kti12, Ldb1, Leprot, Lgals3bp, Lgals9, LOC433053, Lpin1, Lsm2, Lsm5, Ltb, Magoh, Manea, MARC2, Mbnl3, Mcat, Mcee, Mcm3ap, Mcpt8, Megf9, Mettl9, Micu2, Mmp8,
Mmp9, Mndal, Mpv17l2, Mrpl2, Mrpl23, Mrpl46, Mrpl52, Mrpl55, Mrps22, Mrps24, Mrps28, Ms4a1, Msh6, Mta2, Mthfd1, Mtpap, Myb, Nmi, Mzt2, Naxe, Ncf4, Ndufb10, Ndufb5, Ndufb6, Ndufs2,
Ndufs7, Nenf, Nfu1, Nhp2, Npm1, Cnp, Ear2, Nudt1, Oas3, Oasl2, Ogfrl1, Olfm4, Orc5, Osbpl2, Pacs1, Pafah1b3, Paqr4, Parp16, Pbdc1, Pcbd2, Pdcd5, Pde6d, Pdia2, Pfas, Pfdn1,
Pfn1, Pgd, Pgls, Pglyrp1, Pgrmc1, Phyhip, Pold2, Polr2i, Polr2k, Pop7, Pou2af1, Ppdpf, Ppm1m, Pradc1, Prg2, Prmt1, Prpf19, Prps1l3, Psmb3, Psmb9, Psme1, Psmg1, Ptgr3, Pwwp3a, Pygl,
Qdpr, Rab1b, Rbis, Rex1bd, Rfc3, Rfc4, Rgs10, Rgs19, Rgs2, Rmnd5b, Rnaset2b, Rnf216, Romo1, Rp9, Rpa3, Rpn1, Rtca, Ruvbl1, Ruvbl2, S100a11, S100a6, Samd9l, Sar1b, Scaf1, Cd36, Scarb1,
Scd1, Scpep1, Sdhaf4, Sdhd, Selenbp1, Selenoh, Serpinb6b, Shisa5, Siva1, Slc15a2, Slc25a37, Slc30a5, Slc35e2, Slirp, Smarca4, Smim14, Smim8, Snhg6, Snrpa1, Snrpd1, Snrpd2, Snrpg, Sos2, Sp100, Spcs3,
Spi1, Spib, Sppl2a, Spsb3, Sptssa, Sri, Srp68, Srsf9, Stard10, Stfa2l1, STRA13, Suclg1, Svip, Swi5, Tac2, Tada2b, Taf9-ps, Tamm41, Tars3, Tax1bp3, Tgtp1, Timeless, Tle5, Tmco1, Tmem123,
Tmem147, Tmem179b, Tmem18, Tmem223, Tmem71, Tomm20, Tomm6, Tpi1, Tpst2, Trappc2b, Trim2, Tsc2, Tspan13, Tubg1, Ubl3, Ubl7, Unkl, Uqcrc1, Vpreb3, Vps52, Was, Wbp1, Wdr6, Wdr83os, Wfdc21,
Zbtb45, Zdhhc4, Zfp362, Zmpste24
